Set: AP2S1
Organism: Homo sapiens
Source: Harmonizome dataset CM4AI KOLF21J CRISPRi Gene Perturbation Atlas
Set type: gene perturbation
Association: gene-gene perturbation associations by differential expression of gene A following perturbation of gene B
Measurement: gene expression by RNA-seq
adaptor-related protein complex 2, sigma 1 subunit. One of two major clathrin-associated adaptor complexes, AP-2, is a heterotetramer which is associated with the plasma membrane. This complex is composed of two large chains, a medium chain, and a small chain. This gene encodes the small chain of this complex. Alternative splicing results in multiple transcript variants. [provided by RefSeq, Jul 2014] (NCBI Entrez Gene Database, 1175)

Increased expression (241):
KCNK3 CDH17 SLC2A2 SMIM17 VIT PLCL1 RPL3L KRT17 MAGEB17 RSPH10B2 CPB2 NMUR2 ADRA1D CEACAM21 CXCR2 TBC1D3L CHRNB3 OR2A14 MUSK PEAK3 TMC2 NPB ODAPH CFAP54 PSTPIP1
SLC22A9 CD300LF GJB5 PEAR1 OR2AG1 LRRC53 NOD2 PNMA5 OSGIN1 LIPH TM4SF5 TXNDC2 SLC16A11 COLEC10 FGD2 VTN OLIG3 AIRE GCKR THSD1 PERM1 GPAT2 FGF9 BTBD16 PRSS22
ATOH1 COPZ2 MEI1 SLC39A4 PTGFR RAPSN TMEM217 LCN15 KHDC3L SMIM5 EN2 SPMIP3 TMPRSS4 ADRB1 CFC1 IMPG1 ABCA9 SYT15 UGT2A1 SOAT2 ABCB11 GPR84 ABCC12 C20orf202 CD8B2
H3C3 GLYATL1B IHO1 CFAP157 JAML BNIP5 EPOP SRGN TAF9B LRRC71 ALG10B ISM2 CYP26C1 FAM153A TBX20 TBX21 ZNF99 NTRK1 SRL FAM90A26 CHADL PTTG2 LIPK NR0B1 RASAL3
INSRR C1QTNF9 CFAP45 TBX3 MIA LEF1 NXPE1 ZBTB16 SLC5A7 ZNF703 DES CBX8 PRSS55 MAB21L2 OR13A1 GABRR3 CCDC27 CSF3R OR2F1 TBC1D26 IL1B MC5R NUTM2F LST1 C16orf78
LRRC32 SLC6A12 APLNR CDC20B RSAD2 SYNE3 AKR1B15 CXCR4 A3GALT2 TIGD3 IL21R VAX2 ALAS2 BPIFB1 SCT SCD CER1 KLK11 FAIM2 SERPINB8 C10orf105 CHRDL2 NLRP6 WNT2 ICAM5
MS4A12 DRC1 ANKRD30A CCDC177 CD3G OR52N1 OR52N2 OXER1 KRTAP9-4 RBBP8NL FBXO40 DMRTB1 TEX12 KLK2 RTN4RL1 FOXP3 MESP1 LRRC38 AGAP2 NCR3 LHX3 GNMT GPRC5D MOS GH2
HTRA3 TMEM101 KCND1 PHF10 MT2A PNMA2 GPS1 GCK SPOPL BBS7 RTL8C VGF IGF2BP1 PTGIS PSMC1 MMP15 PRKX ATOX1 ZNF333 KCNK10 SPATA2 ATP5PD P2RX7 RUNX3 TRAF3IP3
NSG1 SINHCAF SLC25A1 TRAF3 APOL2 B4GAT1 IER3IP1 RBM20 XKR7 ADH6 SCRG1 ZNF491 EXTL1 LZTR1 CSF1 IFI16 IFIT1B MT1E POLK VPS13C SLC36A4 NOVA1 TNIP1 EVL TMEM80
PLCG1 PPARGC1B AIP DFFA DMD SHCBP1 SMC2 POP5 DGKE BST2 C18orf54 MT1H TCEAL1 SLCO1A2 RDH10 ATE1

Decreased expression (120):
- KDF1 (keratinocyte differentiation factor 1)
- TMEM79 (transmembrane protein 79)
- NOTCH4 (notch receptor 4)
- IL17C (interleukin 17C)
- C17orf114 (chromosome 17 open reading frame 114)
- RGL4 (ral guanine nucleotide dissociation stimulator like 4)
- ALG10 (ALG10 alpha-1,2-glucosyltransferase)
- FAM50B (family with sequence similarity 50 member B)
- MAMDC4 (MAM domain containing 4)
- EFCAB9 (EF-hand calcium binding domain 9)
- GPR26 (G protein-coupled receptor 26)
- ALDH1A2 (aldehyde dehydrogenase 1 family member A2)
- ERICH6 (glutamate rich 6)
- PABPC1L2B (poly(A) binding protein cytoplasmic 1 like 2B)
- SFXN3 (sideroflexin 3)
- ZNF284 (zinc finger protein 284)
- DNAJC5G (DnaJ heat shock protein family (Hsp40) member C5 gamma)
- LPAR5 (lysophosphatidic acid receptor 5)
- NUAK2 (NUAK family kinase 2)
- SSC5D (scavenger receptor cysteine rich family member with 5 domains)
- MANSC4 (MANSC domain containing 4)
- SMIM18 (small integral membrane protein 18)
- DEFB108B (defensin beta 108B)
- DUSP29 (dual specificity phosphatase 29)
- CRIP1 (cysteine rich protein 1)
- TPPP3 (tubulin polymerization promoting protein family member 3)
- TF (transferrin)
- MAP3K4-AS1 (MAP3K4 antisense RNA 1)
- UTS2B (urotensin 2B)
- FCER1G (Fc epsilon receptor Ig)
- DPPA3 (developmental pluripotency associated 3)
- ZNF324B (zinc finger protein 324B)
- TMEM139 (transmembrane protein 139)
- SCNN1G (sodium channel epithelial 1 subunit gamma)
- AP2S1 (adaptor related protein complex 2 subunit sigma 1)
- ZNF878 (zinc finger protein 878)
- CAPN15 (calpain 15)
- MCTP2 (multiple C2 and transmembrane domain containing 2)
- CYP39A1 (cytochrome P450 family 39 subfamily A member 1)
- TNIP2 (TNFAIP3 interacting protein 2)
- SAAL1 (serum amyloid A like 1)
- ATP5F1D (ATP synthase F1 subunit delta)
- SDHC (succinate dehydrogenase complex subunit C)
- ZDHHC12 (zDHHC palmitoyltransferase 12)
- HMCES (5-hydroxymethylcytosine binding, ES cell specific)
- SMCHD1 (structural maintenance of chromosomes flexible hinge domain containing 1)
- MAN2B2 (mannosidase alpha class 2B member 2)
- SLC37A3 (solute carrier family 37 member 3)
- CDK16 (cyclin dependent kinase 16)
- KLHL32 (kelch like family member 32)
- C2orf81 (chromosome 2 open reading frame 81)
- CD70 (CD70 molecule)
- DHDH (dihydrodiol dehydrogenase)
- CSRNP1 (cysteine and serine rich nuclear protein 1)
- ZNF582 (zinc finger protein 582)
- ARMC6 (armadillo repeat containing 6)
- EPS8L2 (EPS8 signaling adaptor L2)
- CNBD1 (cyclic nucleotide binding domain containing 1)
- ZNF432 (zinc finger protein 432)
- CD58 (CD58 molecule)
- SYNJ2 (synaptojanin 2)
- MYC (MYC proto-oncogene, bHLH transcription factor)
- MTMR7 (myotubularin related protein 7)
- MRPL23 (mitochondrial ribosomal protein L23)
- CS (citrate synthase)
- ZNF512B (zinc finger protein 512B)
- COX5B (cytochrome c oxidase subunit 5B)
- GABARAPL2 (GABA type A receptor associated protein like 2)
- SIRAL2 (SIR2 antiphage like 2)
- VCF2 (VCP nuclear cofactor family member 2)
- CDR2 (cerebellar degeneration related protein 2)
- TET2 (tet methylcytosine dioxygenase 2)
- MYO9B (myosin IXB)
- BTN3A3 (butyrophilin subfamily 3 member A3)
- PLAUR (plasminogen activator, urokinase receptor)
- RADX (RPA1 related single stranded DNA binding protein, X-linked)
- MSRB2 (methionine sulfoxide reductase B2)
- PMS1 (PMS1 homolog 1, mismatch repair system component)
- ZNF404 (zinc finger protein 404)
- PCDHB2 (protocadherin beta 2)
- PCP4 (Purkinje cell protein 4)
- TICAM2 (TIR domain containing adaptor molecule 2)
- NBPF10 (NBPF member 10)
- KLK13 (kallikrein related peptidase 13)
- DZIP3 (DAZ interacting zinc finger protein 3)
- SLC27A5 (solute carrier family 27 member 5)
- RALGPS1 (Ral GEF with PH domain and SH3 binding motif 1)
- KCTD13 (potassium channel tetramerization domain containing 13)
- DNAJA3 (DnaJ heat shock protein family (Hsp40) member A3)
- ENTREP1 (endosomal transmembrane epsin interactor 1)
- ATP2C1 (ATPase secretory pathway Ca2+ transporting 1)
- TM9SF4 (transmembrane 9 superfamily member 4)
- SLC2A13 (solute carrier family 2 member 13)
- RAD51AP1 (RAD51 associated protein 1)
- ADRA2C (adrenoceptor alpha 2C)
- SLC9B2 (solute carrier family 9 member B2)
- DCHS2 (dachsous cadherin-related 2)
- GLIS2 (GLIS family zinc finger 2)
- NHEJ1 (non-homologous end joining factor 1)
- MTG2 (mitochondrial ribosome associated GTPase 2)
- TMEM160 (transmembrane protein 160)
- PACSIN1 (protein kinase C and casein kinase substrate in neurons 1)
- PIM1 (Pim-1 proto-oncogene, serine/threonine kinase)
- YBX3 (Y-box binding protein 3)
- DEAF1 (DEAF1 transcription factor)
- FGFRL1 (fibroblast growth factor receptor like 1)
- NPC1 (NPC intracellular cholesterol transporter 1)
- NLK (nemo like kinase)
- TMEM143 (transmembrane protein 143)
- MEA1 (male-enhanced antigen 1)
- ARPP19 (cAMP regulated phosphoprotein 19)
- NDUFAF7 (NADH:ubiquinone oxidoreductase complex assembly factor 7)
- SYCE2 (synaptonemal complex central element protein 2)
- SENP6 (SUMO specific peptidase 6)
- PHOSPHO2 (phosphatase, orphan 2)
- DNAH9 (dynein axonemal heavy chain 9)
- ST6GALNAC3 (ST6 N-acetylgalactosaminide alpha-2,6-sialyltransferase 3)
- ZNF800 (zinc finger protein 800)
- ZNF454 (zinc finger protein 454)
- EDEM1 (ER degradation enhancing alpha-mannosidase like protein 1)
